Organism: Homo sapiens
Source: Harmonizome dataset Carcinogenome Chemical Perturbation Carcinogenicity Signatures
Set type: small molecule perturbation
Association: gene-small molecule perturbation associations by differential expression of gene following small molecule perturbation
Measurement: gene expression by L1000 assay

Increased expression (26):
MAMLD1, RALA, AGL, TBC1D31, USP7, TERT, UBE2L6, NUCB2, ZNF646, ITGB7, AQP7, TMEM212, ADIPOQ, CLEC2D, NOL3, POLH, DHX16, LEP, FABP2, PVRIG, TMEM120B, PRR7, HSD17B11, ADGRD2, HOXA5,
ATF7IP2

Decreased expression (25):
- MSMO1 (methylsterol monooxygenase 1)
- HMGCS1 (3-hydroxy-3-methylglutaryl-CoA synthase 1)
- DSG2 (desmoglein 2)
- TXNDC9 (thioredoxin domain containing 9)
- CCNB1 (cyclin B1)
- CHMP4B (charged multivesicular body protein 4B)
- TM9SF2 (transmembrane 9 superfamily member 2)
- MAPK13 (mitogen-activated protein kinase 13)
- PUF60 (poly(U) binding splicing factor 60)
- HSPA1A (heat shock protein family A (Hsp70) member 1A)
- MRPS2 (mitochondrial ribosomal protein S2)
- ADRB2 (adrenoceptor beta 2)
- HMGCR (3-hydroxy-3-methylglutaryl-CoA reductase)
- ANKRD10 (ankyrin repeat domain 10)
- STMN1 (stathmin 1)
- VTA1 (vesicle trafficking 1)
- SOAT2 (sterol O-acyltransferase 2)
- ASCC3 (activating signal cointegrator 1 complex subunit 3)
- TIMP1 (TIMP metallopeptidase inhibitor 1)
- RPS6KC1 (ribosomal protein S6 kinase C1)
- IGFBP7 (insulin like growth factor binding protein 7)
- SNX6 (sorting nexin 6)
- SSNA1 (SS nuclear autoantigen 1)
- RFC2 (replication factor C subunit 2)
- RPS5 (ribosomal protein S5)

Gene list: CRCGN016_MCF10A.TP53.M_24H:B19
2-methoxy-3-aminodibenzofuran 100.28 um perturbation at 24 h in MCF10A.TP53.M (Carcinogenome)
